Malotilate_SNU-423
Homo sapiens, Harmonizome dataset Tahoe Therapeutics Tahoe 100M Perturbation Atlas

Malotilate perturbation in SNU-423 cell line (Tahoe Therapeutics)

Set type: drug perturbation
Association: gene-drug perturbation associations by differential expression of gene following drug perturbation
Measurement: gene expression by RNA-seq

Increased expression (100):
IGFBP3 NDRG1 SPARC AKAP12 MT2A VIM VEGFA KCNMA1 NAMPT FLNB HLA-B SDK1 CD44 TANC2 STAT3 EGFR PRRC2C SEPTIN9 GRIN2A FMNL2 C3 RBMS3 ZFP36L1 UBA6 AGAP1
ERRFI1 ZMYND8 STC1 LRRFIP1 ARRDC3 DLG1 GBE1 MCL1 P4HA1 HDAC9 UGCG GPC6 ETS1 CDK19 IRAK2 MAGI2 FRMPD4 FLOT1 HLA-A RABGEF1 CLIP2 IMMP2L RPL9 MARCKS CTNNB1
NR3C1 BTG1 RND3 PAG1 RBPJ GOLGA4 B2M PHF21A MYO10 HMGA2 RPS4X PDE10A DOCK5 PITPNC1 KDM2A IFITM1 PLOD2 ZHX2 IFITM3 TGM2 RNF24 PHLDA1 IGFBP7 INHBA ASAP1
INSR FBXO32 AKAP9 DHRSX FRMD4A IFI6 JMJD1C SLC39A11 BASP1 SPSB1 PLIN2 ARHGEF3 RUNX1 PRKRIP1 TAF15 BNC2 NOTCH2 DUSP5 BPTF EFNA5 MAML2 MSN CCNL1 MMP12 PDE4D

Decreased expression (100):
- MYH9 (myosin heavy chain 9)
- FN1 (fibronectin 1)
- SOD2 (superoxide dismutase 2)
- HSPA5 (heat shock protein family A (Hsp70) member 5)
- IER3 (immediate early response 3)
- HSP90AB1 (heat shock protein 90 alpha family class B member 1)
- TPT1 (tumor protein, translationally-controlled 1)
- PGK1 (phosphoglycerate kinase 1)
- DCBLD2 (discoidin, CUB and LCCL domain containing 2)
- HSP90B1 (heat shock protein 90 beta family member 1)
- KDM3A (lysine demethylase 3A)
- THBS1 (thrombospondin 1)
- ANXA2 (annexin A2)
- VCL (vinculin)
- RPS24 (ribosomal protein S24)
- OGA (O-GlcNAcase)
- EEF2 (eukaryotic translation elongation factor 2)
- AHNAK (AHNAK nucleoprotein)
- ARL6IP1 (ARL6 interacting reticulophagy regulator 1)
- PARP14 (poly(ADP-ribose) polymerase family member 14)
- BICC1 (BicC family RNA binding protein 1)
- TPM4 (tropomyosin 4)
- ITGB1 (integrin subunit beta 1)
- ACTG1 (actin gamma 1)
- FLNA (filamin A)
- ZFAND3 (zinc finger AN1-type containing 3)
- SPAG9 (sperm associated antigen 9)
- ACSL4 (acyl-CoA synthetase long chain family member 4)
- HNRNPH1 (heterogeneous nuclear ribonucleoprotein H1)
- RRBP1 (ribosome binding protein 1)
- HNRNPA2B1 (heterogeneous nuclear ribonucleoprotein A2/B1)
- POTEF (POTE ankyrin domain family member F)
- RPLP0 (ribosomal protein lateral stalk subunit P0)
- DEK (DEK proto-oncogene)
- EIF4G2 (eukaryotic translation initiation factor 4 gamma 2)
- RBM39 (RNA binding motif protein 39)
- TXNRD1 (thioredoxin reductase 1)
- SMAD3 (SMAD family member 3)
- STAT1 (signal transducer and activator of transcription 1)
- NPM1 (nucleophosmin 1)
- SLC25A5 (solute carrier family 25 member 5)
- EXT1 (exostosin glycosyltransferase 1)
- ANLN (anillin, actin binding protein)
- CAVIN1 (caveolae associated protein 1)
- COL6A3 (collagen type VI alpha 3 chain)
- THBS2 (thrombospondin 2)
- RHOA (ras homolog family member A)
- TUBB (tubulin beta class I)
- EIF2S3 (eukaryotic translation initiation factor 2 subunit gamma)
- QKI (QKI, KH domain containing RNA binding)
- HLA-C (major histocompatibility complex, class I, C)
- CD164 (CD164 molecule)
- SF3B2 (splicing factor 3b subunit 2)
- NAP1L1 (nucleosome assembly protein 1 like 1)
- ARF1 (ARF GTPase 1)
- YWHAE (tyrosine 3-monooxygenase/tryptophan 5-monooxygenase activation protein epsilon)
- RPL4 (ribosomal protein L4)
- HLA-E (major histocompatibility complex, class I, E)
- CANX (calnexin)
- GNAS (GNAS complex locus)
- LAMP2 (lysosome associated membrane protein 2)
- PJA2 (praja ring finger ubiquitin ligase 2)
- RTN4 (reticulon 4)
- TSC22D2 (TSC22 domain family member 2)
- ANKRD1 (ankyrin repeat domain 1)
- COL1A1 (collagen type I alpha 1 chain)
- CENPF (centromere protein F)
- FSTL1 (follistatin like 1)
- EEF1G (eukaryotic translation elongation factor 1 gamma)
- MAP1B (microtubule associated protein 1B)
- P4HA2 (prolyl 4-hydroxylase subunit alpha 2)
- MKI67 (marker of proliferation Ki-67)
- SFRP1 (secreted frizzled related protein 1)
- TMEM123 (transmembrane protein 123)
- NUCKS1 (nuclear casein kinase and cyclin dependent kinase substrate 1)
- DDX17 (DEAD-box helicase 17)
- GLIPR1 (GLI pathogenesis related 1)
- RAD21 (RAD21 cohesin complex component)
- HDLBP (high density lipoprotein binding protein)
- TRIO (trio Rho guanine nucleotide exchange factor)
- DDX5 (DEAD-box helicase 5)
- CALM2 (calmodulin 2)
- IARS1 (isoleucyl-tRNA synthetase 1)
- CALR (calreticulin)
- EIF4A1 (eukaryotic translation initiation factor 4A1)
- PRKDC (protein kinase, DNA-activated, catalytic subunit)
- FAM20C (FAM20C golgi associated secretory pathway kinase)
- LCORL (ligand dependent nuclear receptor corepressor like)
- SRGN (serglycin)
- SMC4 (structural maintenance of chromosomes 4)
- TMEM263 (transmembrane protein 263)
- MARCHF6 (membrane associated ring-CH-type finger 6)
- HMGB2 (high mobility group box 2)
- HBP1 (HMG-box transcription factor 1)
- AP3B1 (adaptor related protein complex 3 subunit beta 1)
- IPO7 (importin 7)
- DDX3X (DEAD-box helicase 3 X-linked)
- CD63 (CD63 molecule)
- NUP153 (nucleoporin 153)
- TNNC1 (troponin C1, slow skeletal and cardiac type)
